PU.1_KD_GDS2411_175_mouse_Preleukemic hematopoietic stem cells
Mus musculus (genes given as human orthologs), Harmonizome dataset GEO Signatures of Differentially Expressed Genes for Gene Perturbations

Study: GDS2411
Link: http://www.ncbi.nlm.nih.gov/geo/query/acc.cgi?acc=GDS2411
Set type: gene perturbation
Association: gene-gene associations by differential expression of gene A following perturbation of gene B
Measurement: gene expression by microarray

Increased expression (211):
ABHD14B, ABHD16A, ACTG1, ACTL7A, AFG2B, AGPAT1, AHSG, AKR1C4, ALDH8A1, ALKBH7, ANKRD34B, AP1S1, AP5Z1, APBA3, ARHGEF18, ARMC12, ARMC5, ATF2, ATF7IP2, ATL3, ATP2C2, AVPR1A, BCKDK, BCL6B, BCLAF1,
BEND6, BICD1, BUD23, CADPS, CCDC54, CCDC70, CCER1, CCHCR1, CCNB1, CCT6A, CD177, CD8B, CDC42EP2, CER1, CFAP97, CHCHD2, CITED1, CLDN23, CLEC4E, CLRN1, CMA1, COP1, CPA3, CPXM1, CREG2,
CSNK2A2, CTSC, CTSW, CXCL13, CYTIP, CYTL1, DBH, DCTN4, DNAI2, DNAI4, DNAJC22, DPP3, DRC11, DSC2, ENPP6, ENTPD5, ESF1, FAH, FAM169A, FAM209B, FBXO36, FGD1, FGF18, FHOD3, FLOT1,
FLVCR2, FOXL1, FREM1, GATA5, GEM, GLTP, GNA14, GPNMB, GPR149, GPR65, GRPEL1, GSTM4, GSTO1, GTF2H3, GXYLT2, H3C3, HAUS3, HDAC2, HIGD1A, HINT1, HPSE, IDO2, IGHMBP2, IL12RB1, INSM1,
ITIH4, KERA, KLHL33, KLHL5, KLK8, LCN2, LDHAL6B, LONP1, LRG1, LUZP2, LYPD6B, M1AP, MAF1, MAP7D2, MAPK12, MAPK4, MDGA2, MGAT5B, MPZL2, MRPL28, MST1R, MYOCD, NAALAD2, NALCN, NKAIN2,
NKX2-6, NRCAM, NUBPL, OGDH, OLIG2, PAQR5, PARM1, PDGFRB, PEX11G, PGR, PHACTR3, PPM1E, PPM1N, PRDX3, PRKCB, PRSS27, PRSS46P, PTPRM, PTRH2, PYURF, RAB6B, RAPSN, RASL11B, RBM41, RDH11,
RLF, RNF8, RPL10, RPL23, RSPO1, S1PR5, SARDH, SCIN, SDF4, SENP8, SERPINC1, SERTAD2, SIAE, SLC13A1, SLC17A7, SLC25A32, SLC44A1, SLITRK3, SNRNP25, SOCS3, SPATA25, SQSTM1, SSTR2, SULF2, TAAR1,
TBX1, TEAD4, THUMPD2, TJP1, TLL2, TMEM108, TMEM114, TMEM132C, TMEM231, TMEM72, TNR, TOMM20, TPH1, TPO, TRIM59, TRNAU1AP, TSGA13, UNC5A, URI1, USP16, USP33, VAX1, VPS29, VWA2, WASF2,
WDR26, WDR33, WFIKKN2, WNT3, WWTR1, XRCC3, YTHDF1, ZNF334, ZNF551, ZNF639, ZSWIM1

Decreased expression (271):
APC2, FBF1, TDRD1, CALR3, RALGAPA1, IFI44L, SVOP, BTAF1, AGR3, EIF3A, GPR31, TNFRSF13B, CMC1, ARF5, GCSAM, CD300A, CLEC12B, RDH13, CEP164, RANBP9, MICALL2, CRH, POU2F1, OGFOD2, MRPL51,
DMXL2, BAG4, GDAP2, ORC2, POF1B, RAB13, EFHC1, PSMA6, CDCP1, GP1BB, TNPO2, SLC12A8, ABCC8, SCNN1A, BRDT, KLRC1, SLC25A31, DOC2A, KDELR1, HMGCLL1, SPI1, GP9, VNN1, GABRA4, IRF2BP1,
PRG3, SLC10A3, CLCN5, NCKAP1L, CACHD1, NLRP10, TMEM132D, ABCC12, PNO1, MMP2, BLNK, CXCL3, TP53, TTC22, TMPRSS11F, TBXAS1, RAB2A, IRAG1, LPAR3, TRDMT1, PRG2, ANTXR2, KRT7, LHFPL6, GUCA1A,
SLC6A7, ATL2, SIGLEC10, CLDN16, HES6, PTH1R, NIBAN2, WTIP, GDI1, HSD17B12, CDH9, SEZ6, NOL4, CSDC2, ITPRIPL2, CHST1, SEPTIN10, WDR86, MDH1B, UCP1, P2RY14, RAI2, TFEC, SVOPL, GRHL2,
B3GALNT1, MYO5C, ASGR1, TAC3, LDHB, PHF7, TPH2, GDF3, MRPL54, ZFP36, PDPN, RNASE6, IGSF6, VWF, LSM7, MAMDC2, CCL3L3, TGFBI, PLS1, ALOX15, TREML1, SLC10A1, RHPN2, ZNF48, EGR1,
RGS10, HNF4G, TXNL1, LRRTM2, PIH1D1, KCNJ5, RECK, MAS1, UNC13D, SLCO4C1, UBN1, DMBT1, TMC7, HIPK1, HNMT, CBR3, KLF2, KCNK6, CEP57, PPP1R3A, TMEM185A, KHSRP, NEB, DDX4, SULT1C2,
KPNA1, ISL1, PF4, ZNF236, TRPC6, HK3, ATP1A3, CLSTN2, KMT5C, ESYT2, RBM11, B3GNT8, EXOSC10, EEF1A1, TNFRSF13C, PTGR3, NPY, SP6, ATP5PF, CAST, FGD2, CEP290, SLCO1A2, PEX6, CD274,
TCOF1, KCNJ4, GADL1, STEAP4, NR3C2, CTSK, GP1BA, KRT12, PCYT1A, TRIM47, PNPLA3, FCRLA, EPX, CXCR2, BPIFC, HSPA13, BTNL9, APOF, LMO1, ARID3B, DNAAF6, TNNT3, WDR12, SIGLEC8, KIF2B,
PEAR1, ADAD2, LMF1, TIMP3, FADS6, UTP18, QPCT, CCDC25, MANSC1, SNX16, B4GALT6, TAFA2, SNIP1, CAVIN2, SELL, TBX19, NEUROD2, TRHDE, CHRM4, ADGRG1, ADGRL4, TLCD1, RASGRP3, ABL1, TUBG2,
RPS4Y1, MRPL33, EXD1, DHCR7, GOT2, CFH, LPCAT2, TFAP2B, CLEC4A, UBE2C, TTK, GPR155, SERPINB2, AGO4, PRKAG3, SLITRK6, SLC35D3, CLEC10A, GRIA3, MEAK7, IPMK, OOSP2, PHLDA2, CTSH, UTS2R,
PCBD2, ZSCAN29, SNX24, EIF1B, ACHE, OPRL1, MPC1, SELP, PTPRR, ANKRD31, SLC18B1, LOC102723475, CD109, RASSF9, TXNDC16, TLX1, RNF19B, WNT10A, TNFRSF17, TCP11, GPC1
